Screen: Tumor cell response to immune checkpoint blockade in primary melanoma cell line, TIL (Tumor Infiltrating Lymphocyte) co-culture 4 Ratio of effector cells/target cells
Species: Homo sapiens
Database: BioGRID ORCS
Description: Hit genes are those whose KO results in increased proliferation in the presence of co-cultured T-cells as compared to cells treated with IFNg. Perturbation of the gene confers immune evasion.
Cells: primary melanoma cell line (Melanoma Cell Line)
Setup: T cell exposure, 17 Days, TIL (Tumor Infiltrating Lymphocyte) co-culture 4 Ratio of effector cells/target cells
Phenotype: cell proliferation
Library: ICR (Immune Checkpoint Inhibitor) Targeted Library (CRISPRn, knockout, Cas9)
Format: Pool, positive selection
Genes scored: 248
Analysis: MaGeCK
Hit criterion: Score.2 (p-Value) < 0.05
Study: Frangieh CJ (2021), PMID 33649592

Hits (19):
- STAT1 (signal transducer and activator of transcription 1): MaGeCK Score 7.82e-06
- JAK2 (Janus kinase 2): MaGeCK Score 0.000368
- B2M (beta-2-microglobulin): MaGeCK Score 0.000457
- JAK1 (Janus kinase 1): MaGeCK Score 0.000494
- HLA-A (major histocompatibility complex, class I, A): MaGeCK Score 0.000512
- IFNGR2 (interferon gamma receptor 2): MaGeCK Score 0.000943
- DNAJC9 (DnaJ heat shock protein family (Hsp40) member C9): MaGeCK Score 0.00101
- UBL5 (ubiquitin like 5): MaGeCK Score 0.00219
- PUF60 (poly(U) binding splicing factor 60): MaGeCK Score 0.00303
- IFNGR1 (interferon gamma receptor 1): MaGeCK Score 0.00408
- CD274 (CD274 molecule): MaGeCK Score 0.00471
- PPA1 (inorganic pyrophosphatase 1): MaGeCK Score 0.00504
- HLA-DRB5 (major histocompatibility complex, class II, DR beta 5): MaGeCK Score 0.0068
- WNT7A (Wnt family member 7A): MaGeCK Score 0.00709
- CDH19 (cadherin 19): MaGeCK Score 0.00729
- CXCR4 (C-X-C motif chemokine receptor 4): MaGeCK Score 0.0128
- TFAP2A (transcription factor AP-2 alpha): MaGeCK Score 0.019
- DAG1 (dystroglycan 1): MaGeCK Score 0.0199
- UBA52 (ubiquitin A-52 residue ribosomal protein fusion product 1): MaGeCK Score 0.025
